Set: GPBAR1 knockdown 96h HA1E
Species: Homo sapiens
Database: Enrichr library L1000 Kinase and GPCR Perturbations
Set type: genes differentially expressed after knockdown, knockout, mutation or overexpression of the named gene
Resource: https://clue.io/

Up-regulated or higher (300):
MC5R, CD52, TUBB2A, SLC6A9, RPL13, OR10H3, GPSM3, CASR, GEMIN7, NIPBL, RAPGEF1, RANBP1, CRHR2, RNASEL, GRIN2C, ZNF318, SPINT3, GPR68, RAD21L1, MEF2D, SCAI, TEX13A, LCOR, EMX1, TSHZ2,
STAR, HCG4, ZNF205-AS1, MRPL41, UBR5, KRT19P2, IL13RA1, CHRNA2, CA5BP1, SLC25A30, TRAF3IP2, CRYAA, SH2B3, MYCNOS, H3-4, FBXO4, POLG, ZNF354A, C11orf58, SLC8A1, VPS53, SCN10A, TRPC7, ATP2B2, LMAN1,
TIAM2, APOA1, CDC40, WIPI2, TF, NRBP1, CNOT4, CETN1, E2F2, ETNPPL, AGBL3, FOXJ1, GUCY2F, NSUN7, GFM1, RIMS2, ASIC2, FAM204A, ZFAND3, DCUN1D2, PTPN6, CEBPB, KCMF1, DDX31, CANX,
CRYBG3, SLC2A11, MED20, PCDHA2, FLJ20712, LAGE3, CLDN14, OR12D3, THRB, KCNJ4, ZNF391, OBP2A, CYBC1, MRM3, AAAS, ELL, PSG7, PHYHIP, MAPRE3, NALF2, NEURL1, ACHE, CRELD1, TYMP, ANKRD6,
GHSR, TSHR, ASH1L, IL22, KIR2DL2, UGT8, TAS2R1, DENND6B, PPM1A, ARHGAP32, PTP4A1, CNOT8, PRCP, TRPV5, MYH4, RPS24, FDXR, AAK1, GOLGA8B, EXD3, GRIP2, SMAP1, TRMU, LSR, OSBP,
PDPK1, GNB5, SLC7A2, KIF3B, MAS1, PTEN, SLC7A4, LOC100508797, NOX3, OR1D2, EFR3A, DDA1, ESR2, SMIM7, PAX4, LTA, LOC441204, TRIL, IL1A, CACNA1G, DOP1A, OPN1SW, SLC2A9, FCGR1A, DUSP9,
DYRK1B, TMPRSS6, BICRA, RAB27A, MTMR10, PLEKHH3, GLUD2, TMEM74B, ST3GAL2, ACVR1B, NR6A1, RAD54B, TSPAN2, CARF, NUDT3, USP29, N4BP1, MAP3K3, HRH2, SLC1A2, RGS14, DGCR6L, KCNN1, HPS6, ADAM17,
TRADD, RPS6, PKD2L2, STARD7, CCDC87, GPLD1, IMP4, F10, ADAP1, KCNA10, RTF1, ESRRA, PTGFR, PDE7B, KIAA0930, PPBPP2, PDE1C, A4GNT, XCR1, VENTX, MAP3K20, TRIM17, PTPN1, COL4A4, MACIR,
CD101, ITIH3, OR3A2, INVS, ELP6, C1orf35, ASCL3, MDM2, RPL27, ZFC3H1, PIK3R2, HLA-DRA, SLC6A1, TXNL4B, SUPT5H, UBQLN4, DOCK5, ERGIC3, CFAP46, HES2, GIPR, LRRC23, CACNA2D1, CALHM2, ATP2B3,
CD22, NIPSNAP1, LUZP1, USP9X, CDH9, KATNB1, SLC2A4, CNKSR2, PMFBP1, SLC4A1, INE1, LOC100134713, TUBA1B, CCDC33, PLCG2, KATNIP, RPS3A, SIGLEC8, HROB, TAS2R16, SARDH, METTL9, MGC2889, KRTAP2-4, IQSEC1,
NDUFAF5, H2AC11, RAB17, RBM15B, PLEK, FAM76A, USP5, MCHR1, CEBPD, CACNA1S, KCNK13, TUBB1, SLC26A6, FAAP24, LOC441601, POU4F3, ZNF778, IKBKB, INSRR, DLGAP4, RPAIN, SDK2, MYH13, BSN, MUC6,
TFIP11, MAML3, SLC49A3, LMAN2, MAPK4, CRACDL, FBXL18, ITGA9, NEUROG3, GREB1, TDRD1, WNT8B, CMKLR2, SLC22A7, ATG10, TRDN, MYO15A, MORC2, DST, TBR1, FSCN2, SLC30A3, TP53I11, POM121, TRIM26

Down-regulated or lower (300):
ARHGAP1, CDC25A, TCF25, PARP1, GAB1, ELAVL2, RGS1, TIMM10B, GSK3B, FHL5, IFNB1, MAGED1, VPS4A, SYDE1, SUPT7L, NME1, MNT, CHRNE, ADAM2, ACAP1, POU3F1, THTPA, KPTN, NT5M, ZNF142,
PMEPA1, TTTY2, PLAAT4, NUP88, CRYBB3, CELSR3, AP4S1, USP11, IHH, GLMN, PSD4, ARFIP2, TMPRSS2, SQSTM1, HSD17B10, TROAP, DCAF8, ZWINT, COX6A2, CLUL1, DDAH2, HMGB1, LARGE1, RASAL2, ZNF484,
CELA2A, OR7E19P, ARHGEF26, HAND2-AS1, GGA2, SLC12A8, GNL3LP1, PTTG3P, PLIN1, SLC25A17, MUS81, TEDAR, COL14A1, CTSW, CDC23, ZNF747, CMTR1, RHBDD3, RNF2, NET1, NXN, PREB, POLR1HASP, MCF2L2, STAT5A,
KRT9, NPC1L1, ZNF41, SPG21, UPK3B, CHRNB3, APPBP2, POLR3F, GSTT4, XRCC1, TRAPPC4, CPLX2, CCN1, METTL16, KIR2DS1, HSD17B3, CHAF1B, CDR2L, ZMAT4, APBB3, STATH, ADRA2A, SFRP5, CST8, GNG10,
MMRN1, PIAS3, OR1F2P, CASKIN2, POU5F1B, CALD1, DGUOK, RASSF8, CCDC134, EGF, PIGN, TNP1, SLC16A5, TRPM3, ADAMTSL3, DCHS2, RPN1, USP49, LOC647070, TRIM68, DCTN5, CKAP4, ZNF292, LOC100128640, CD320,
IFNA6, CDK13, C6orf47, IL21R, TMEM238L, PDE3A, MAGEF1, RBBP9, KIDINS220, NDUFAF3, GTPBP1, CDK2AP1, EGR4, STAMBPL1, TBC1D22B, GPBP1L1, ADAM19, TBXAS1, THYN1, CCS, MYD88, CKAP5, TTLL3, ARHGAP24, UBA6,
SCNN1G, NIN, FAM3A, NEDD9, MROH7, RFX2, AP1G2, LOC399491, MTNR1B, HS3ST3B1, CSN2, OLAH, CFAP70, NCAPH2, PHACTR4, UBE4A, MTG1, METTL18, SLC5A5, MAP3K6, CLN6, FHL2, DICER1, MED31, IKZF4,
ASAP3, NSD1, RPN2, MTOR, LSS, SPATA31C2, DOLPP1, PPARD, HTR5A, CEP112, PARG, VASH2, NXT1, SERPINF2, EFCAB6, HABP4, RDH8, POLR2L, IRS4, NRF1, CDKN2A, FSCN3, RPS2, CTRB2, RHBG,
CAMTA2, PPARG, ADCYAP1R1, CAMKMT, SCAF11, SCIN, DNM1, H1-1, RARS2, NOC4L, CCDC144A, FSTL1, FAM149B1, N4BP2L1, TRPV1, POU5F1P3, CCNE2, CD247, LINC00115, PRKACG, MAP3K12, ZNF492, TM2D1, LRCH3, SIRT3,
ATP5F1D, TARBP2, EEF1AKMT2, TPI1, CORO7, CAND2, HOXD9, MBNL2, HTR1F, ARC, LINC00260, LCAT, CHD3, IPO9, KIF5B, FOXM1, FEZ2, EFS, RASIP1, ACACB, RBM10, TYMS, PGAM2, NTM, LZTS3,
WDR4, CSN3, IGHG1, PRDM5, DNM2, PEMT, WDR11, TRGV5, PIM2, TMEM222, POLR2A, MCM3, HRAS, CT55, BMPR1B, SP2, TMEM97, RNF185, PPT2, NUDT7, BCL2L10, ADAM20, PSMB10, DYRK1A, PMS1,
POLDIP3, NRIP2, LINC00328, EPB41L1, P2RY10, CHST10, PIGZ, OGG1, PCDHB13, GCLM, CRYGC, ATG16L1, ZNF528, BRCC3, LTC4S, SLC33A1, EMID1, DHDDS, NXT2, PPEF2, NKTR, RPL13A, HNRNPA1, KRR1, MTCL2
